Pik3cb OE mouse GSE21543 sample 2311
Mus musculus, Enrichr library Gene Perturbations from GEO

Study: GSE21543
Set type: genes differentially expressed after knockdown, knockout, mutation or overexpression of the named gene
Resource: http://www.ncbi.nlm.nih.gov/geo/

Up-regulated or higher (359):
Elovl7 Klk1b11 Hsd11b2 Enpp5 Scgb2b20 Ppp1r1b Akr1b8 Lypd8 Naip1 Nbeal2 Slc4a7 Saa4 Cdh17 Mpzl2 Tpi1 Capn9 Fyn Tff3 Tubb2a H2bc23 Tmem63a Retreg1 Rap1gap Slc6a8 Vopp1
Ctss Gsdma Tmcc3 Crym Ifi30 Enpp1 Sh3kbp1 Sphk1 Gpr15lg Pde2a Pfkl Sil1 Pkdcc Wfdc2 Klf4 Aspa Pdk1 Psap Mpp3 Gstm5 Klk1b5 Npc2 H2ac23 Chad Slc12a8
Skp2 Kcne3 Nnat Bspry Klhl5 Klk1b3 Ctsa Sec14l2 Duoxa1 Fbp2 Bhlhe40 Bglap2 H4c2 Cdh2 Klk1b16 Chl1 Gipc2 Parp9 H2-T23 Naga Tnfrsf19 Tagln2 H2bc13 Eno1 Sfrp2
Tmsb4x Serpinb1a Slc40a1 Pla2g10 Enpp4 Galnt4 Hgfac Slc28a3 Bnip3 Atp2c1 Six3 Cib1 H4c8 Ern2 Parp8 Sdcbp2 Sprr2a2 Qsox1 Bpgm Cyp2d22 Rep15 Pof1b Ildr1 Cd55 H4c3
Ihh H2bc22 Gne Rpa1 Dpp4 Kcnn4 Hck Klk1b21 Sh3bgrl2 Naglu Msmo1 Plekhb2 Tmprss4 Myot Plac8 Adam9 Slc35a3 Gusb Ctsh Klk1b27 Tlcd4 Erap1 Gpd2 Tlr2 Yipf1
Bcl2l14 Dhcr24 Atl2 Krtcap3 Tspan3 Slc25a24 Tor3a Pitpna Ergic3 Lsr Olfml3 Myadm Ptgr1 Sox4 Atp1a1 Manba Serpinb11 F2rl1 Fhdc1 Tbx1 Slc2a1 Creb3l4 Cmbl Dgat2 Tjp3
B4galnt2 S100a11 Tmem40 Angpt2 St6galnac4 Isg20 Elf3 Ncstn H2bc18 Itfg1 Gpi1 Smad4 Maoa Trim31 Capn2 Sowahc Tacstd2 Pglyrp1 Rell1 Ace Mmp15 Pygl Ablim1 Best2 Naip6
Ramp1 Ca2 Rnaset2a Fam3b Sqle Glmp Idi1 Sval1 Foxp1 Gm16374 Eya2 Tax1bp3 Dhcr7 Chac2 H2-Q6 Phldb2 H3c4 Anxa3 Prcp Creb3l1 Hmgcs1 Krt79 Bcl3 Golm1 Ermp1
S100a14 Slc22a23 Csprs Jpt1 Tacc2 Lsm14b Plagl1 Rdh9 Cd24a Tmprss2 Abca3 Ca8 Gm9790 Zfp7 Pon3 Bcl2l15 Grn Slc35a1 S100a10 GM3601 Psca Abcg2 Pgk1 Higd1a Cryl1
Marcksl1 Ang3 Hk2 Arpc1b Slc9d1 Casp6 Saa2 Fxyd4 Galnt7 Atoh1 Havcr1 Pdlim4 Klk1b24 Timp2 Relb Noxo1 Slc5a1 Metrnl Nsdhl Naip2 Anxa13 Rps27rt Plscr1 Ly6a Idh1
Degs1 BC016579 Nipsnap3b Dram2 Slc37a1 Bace2 Pfn2 Agt Cmas Pafah1b3 Ckmt1 Mfge8 Akr1c14 Fabp5 Unc5b Mansc1 Hoxb9 Atp6ap2 Tnip1 Chd7 Pgd Ak4 Sectm1b Gapdh Lgmn
Cdh1 Atp2a3 Jun Cd9 Lrig1 Mboat2 Emp2 Dusp1 Slc44a1 Gpr83 Eno1b Ly6c1 Pdk3 Cyp4f16 Fgfbp1 Sp5 Arl6ip5 Cad Pgam1 Akr1c12 Sectm1a Tmeff1 Gba1 Slc6a14 Cd2ap
Gna14 Fcgbp Tnfsf13 Tmem163 Hepacam2 Tcim Slc29a1 Comtd1 Tesc Fxyd3 H3c14 Klk1b9 Cbr3 Ddit4 Tmc4 Ces2g Gsto1 Mrc1 Ldha Hexa Tcf19 Gde1 Ifngr2 Niban1 Ogfod3
Wfdc18 Acp5 Hspa1a Slc44a4 Cox8b Por Ostf1 Tspan1 Hcfc1r1 Cyp2d12 Arpc5l Guk1 Lgals3 Cmpk1 Gmnn Tlr1 Eepd1 Pigr Tnfaip8 Lad1 Cmtm6 Tmem71 Klk1 Asb11 H2bc4
Vil1 Pak1 Slc27a2 St6galnac6 Lrrc26 Pstpip2 Saa1 Sppl2a Snx16

Down-regulated or lower (241):
A330033J07Rik Aass Acadsb Ackr3 Acrbp Acsf2 Actg2 Add3 Agrn Akap12 Aldh18a1 Aldh1a1 Aldh1a7 Aldh3a2 Apoe Asl Asrgl1 Ass1 Atp6v1c2 B3galnt2 B4galt4 BC023829 Bckdha Bckdk Bex1
Bhlha15 C1qtnf12 C3 Caln1 Cav1 Cbs Ccdc80 Ccn2 Ccnd2 Cd34 Cd59a Cdo1 Cdr2 Cela1 Cited2 Cldn23 Clu Cntnap2 Col17a1 Col18a1 Copz2 Cp Cpe Crabp1 Creld2
Crip1 Csad Ctsz Cyp2b10 Dbt Dcn Defb1 Defb10 Defb2 Derl3 Dgka Dhx40 Dnajb9 Dnajc3 Doc2b Dpt Dusp6 Eaf2 Eci3 Efemp1 Ephb6 Ephx1 Esyt3 Fbxo31 Fermt2
Ficd Flvcr2 Fmod Fstl1 G6pc2 Gga2 Gjb1 Gjb3 Gm8096 Gnmt Gpx3 Gstk1 Gstz1 Hba-a2 Hbb-b1 Hdac11 Herpud1 Hmgcs2 Homer2 Hoxb8 Hpgd Hsd3b7 Hspa5 Hspb1 Ibsp
Id4 Ifit1 Ifitm3 Ifna9 Ift46 Igf1 Ighg1 Il18r1 Impdh1 Inmt Irs1 Itih5 Kcnk3 Kel Klf15 Krt15 Krt5 Leng8 Limch1 Limd1 Lmf1 Ltf Macrod1 Maged1 Magt1
Man1a MARC2 Mat2a Mcee Mela Mgll Mrps6 Msmb Mt2 Mthfd2 Mxra8 Nap1l1 Ncoa4-ps Neat1 Nfxl1 Nkx3-1 Notch1 Nr2f1 Odc1 Ogn Otud7b Padi3 Paip2b Parm1 Particl
Pbsn Pcca Pcp4 Pde1a Pde4b Pdlim2 Pdpn Pdzk1 Pdzrn3 Penk Ggt1 Phf1 Pik3c2g Pla2g4a Plekhb1 Plpp3 Pltp Pomgnt1 Prdx6 Preb Prlr Prodh Prom2 Psat1 Ptgdr
Ptgis Ptn Ptprd Pmp22 Pycr1 Qtrt1 Rab4a Rbp1 Rcn2 Retnla Rexo2 Robo1 Samd4 Saraf Scgb1b27 Scgb2b27 Sdf2l1 Serp1 Serpinb9 Serping1 Serpinh1 Slc22a1 Slc25a37 Slc39a8 Slc4a4
Slc66a3 Slc6a20a Slc7a5 Slco3a1 Smarcd3 Snhg11 Spcs3 Srm Srp68 Stard7 Stc2 Steap1 Sult1e1 Sult5a1 Susd2 Syvn1 Tesk2 Tgfb2 Thap11 Timp4 Tmem150a Tmem184c Tnnc2 Tph1 Traf3ip2
Trpv6 Tsc22d3 Tspyl4 Ttc28 Tuba1a Tuft1 Tyw1 Ubxn4 Upk1a Uso1 Vim Wif1 Xlr3b Xlr4c Ywhah Zc3hc1
